Organism: Homo sapiens
Source: Enrichr library LINCS L1000 Chem Pert Consensus Sigs
Set type: genes differentially expressed after treatment with a drug or compound
Resource: https://maayanlab.cloud/sigcom-lincs/#/Download

Up-regulated or higher (248):
ABCA8, ADD3, ADH5, ADO, AGA, AKAP12, AKR1B10, AKR1C3, AKR7A2, ALDOB, AOC1, APOA1, ARG1, ARHGEF18, ATP1B3, ATP9A, AZU1, BBOX1, BEX1, C1S, CA2, CALML3, CAPN3, CASP10, CBR3,
CCNF, CD177, CD320, CD38, CDA, CDC20, CDH17, CDH2, CDK11A, CDKN2C, CEACAM7, CEACAM8, CEBPZ, CEP68, CES2, CHI3L1, CHP1, CHPT1, CIAO3, CLCA1, CLEC11A, CLGN, CLTB, COG2, COL6A1,
CPS1, CRABP1, CRIPT, CRISP3, CSRP1, CTPS1, CTSG, CYBA, CYP4F3, DBF4, DCT, DDX10, DEFB1, DKK1, DLX2, DNAJA3, DNAJB1, DPEP1, DSG1, DUSP1, DUSP6, ELANE, ELMO1, F2RL1, FABP1,
FAM171A1, FAR2, FBXO11, FCGBP, FCHO1, FOXG1, FTH1, FUT8, G0S2, GAL, GALC, GAS6, GGH, GJA1, GLA, GLDC, GMFG, GPRC5B, GREM1, GSTK1, GSTM3, HK2, HOXB7, HSPA2, ICAM2,
ID3, IFI6, IFITM1, IGFBP1, IGFBP4, IGFBP5, IGLL1, IL13RA2, IL1R2, IQGAP2, IRS2, JCHAIN, KAZN, KRT1, KRT14, KRT15, LEF1, LMO2, MAGEA1, MAGEB2, MAK16, MAMLD1, MAOB, MAP7, MEP1A,
MFAP3L, MFSD12, MGAM, MKNK2, MSLN, MT1E, MT1F, MT1G, MT1H, MT1HL1, MT1M, MT1X, MT2A, MTIF2, MYB, MYBL1, NADK, NDUFAF4, NID2, NMU, NOC3L, NPTX2, NR2F1, NSG1, OAT,
OLFM4, OPN3, PAQR3, PARP2, PBLD, PCK1, PDGFRA, PDZK1IP1, PFKL, PGD, PI3, PLAAT3, PLAT, PLBD1, PLK2, PMEL, PNMA8A, POLE2, POLG2, POU2AF1, PRKAR2B, PRKCA, PRPF4, PRSS3, PRTN3,
PTGDS, PTGER2, PTX3, PUS7, RAB8A, RBM34, RBP1, REG3A, REXO2, RGS4, RPA3, RPL36, RPP40, RRAGD, RSL1D1, RSRP1, S100A12, S100A8, S100A9, SCG2, SERPINE2, SFRP1, SGK1, SHQ1, SI,
SIDT2, SIGIRR, SKP2, SLC22A4, SLC25A13, SLC26A3, SLC27A6, SLC2A5, SLC39A14, SLC39A8, SLPI, SLURP1, SOX10, SOX9, SRGN, STC2, STMN2, TBC1D31, TECR, TENT5C, TFAP2C, TIMM9, TLR4, TM4SF1, TM4SF20,
TMEM158, TMEM164, TRIB2, TRIM29, TSLIG3A, TSNAX, TSPAN7, TST, TWIST1, TYMS, UCHL1, UGT2B17, USP7, UTP14A, VNN1, WDR3, WDR43, WFS1, WT1, WWOX, ZFP36L2, ZG16, ZNF185

Down-regulated or lower (245):
ANXA3 ALCAM FRY RBX1 TMEM14B GAREM1 RAB38 FAM174B SPRR3 STK10 ANXA9 AKR1C2 NKX2-1 FOSB RAB11FIP1 CLNS1A NFATC3 CYP1A1 IDH2 KRT13 SLC19A2 KCTD12 BPIFA1 APBB2 LDB3
THBS1 MYL1 HSPB8 ACTC1 TMEM131 EGFL6 MAOA MRPS7 CCN1 LRRC15 TNNI1 SFTPA2 ZNF652 COL11A1 CKM CDKN1A CUX1 LPXN TACSTD2 TESC ENAH YIPF3 ENTPD3 SCYL3 PDE4DIP
GPNMB SCGB1A1 HERPUD1 ATP2A2 NRP1 ESRP1 ZNF532 FBXL12 EIF4G1 ADRB2 CSRP3 TNNI2 SRP9 SRC LPAR6 SFRP4 YTHDC2 NPTN HLA-DQA1 ACLY SELENOW CFB COL14A1 KDM6A TSPAN1
PPP2R3A PIK3CA RSF1 GPRC5C PAM COL3A1 GUCY1A1 PGAM1 THBS2 LTB NGRN PTPRM IRF8 GNG10 ADAMTSL3 PLPP1 HSPB3 TES PPM1H DPT LMO3 CCN2 ZNF264 KIF5B HNMT
SERPINF1 CSTB KCNJ15 MMP10 FUT1 IDO1 KLHL41 KLF6 SFTPB WDR7 HPGD IRF6 GNA14 GPR87 SLC2A10 ACAT2 PLOD2 ACSL1 SELENOP NXN FYCO1 RGS10 UBE2N PBX3 ITGB1
TNFAIP6 GLO1 THBS4 SLC4A4 SEMA3C HSPB7 DSTN MGP CASQ2 MYOT LIMCH1 PFKP KIAA0753 TOX3 MPZL2 RSL24D1 PLN SCD ATRX AMIGO2 DES SELENBP1 TXNDC9 TRPM4 COX17
CDC45 AZGP1 IARS2 RND3 ZNF586 GALNT11 PYGM CYP1B1 AHNAK2 TNNT1 MYBPC2 MB FILIP1L LCK TNNC1 OLFML2B E2F2 F5 CCN3 STX3 MYBPC1 FHL1 CDS1 ARPP19 INSIG2
UCP2 TNNC2 ATP6V1G1 STK26 PTGIS CHD3 MDFIC RUFY2 B4GALT4 LRP12 GLUL S100A2 OLFML3 DHCR7 CALB1 MYH2 MBP NR1H2 SIX2 SPINK1 FOXA1 CCL20 SQLE ZNF551 BAD
TCTA ATP2A1 NUPR1 TBC1D9 PDLIM5 ASPN SHMT2 APLP2 MSMB HS3ST1 CTSH CAPG ESRP2 KMT5B UPK1B ARL5A RAMP1 ZMAT3 PAK1 ACVR1 SLC39A6 MEF2A TTN TPM3 MYL2
NPIPB3 LPCAT1 CYB5A STAT6 NUP85 TMCC1 SLC1A5 SPART CALCA REV1 MYOZ2 FAP ARAP2 COXFA4L2 DBI PTPN11 ACTA1 NDUFS1 GTPBP8 SETBP1

Gene list: Metanephrine
